3d CPX
Rattus norvegicus, Enrichr library TG GATES 2020

Set type: genes differentially expressed in rat or human cells and tissues after a compound
Resource: https://toxico.nibiohn.go.jp/english/

Genes (125):
Abcc4, Abcc9, Ablim3, Acvr1, Akr7a3, ALDR5, Anxa3, Apob, Atp8a1, Aurka, Avpr1a, Bpgm, Bub1, C2h4orf46, Casp8, Ccna2, Ccnb1, Ccnb2, Cdc20, Cdc42ep1, Cdca3, Cdkn3, Cebpb, Cenpk, Chac2,
Chmp4c, Cks2, Clec2l, Coa5, Crem, Cul2, Cyfip2, Cyp2j4, Cyp8b1, Depdc1, Dipk2a, Dynlt3, Ect2, Egr1, Fkbp5, Fmo1, Gch1, Gclm, Got1, Gpm6a, Gpsm2, H2ax, Hdip1, Herc6, Hhex,
Hmmr, Ifnar2, Igll2, Il6r, Ilf3, Jade1, Kcnj15, Kif20a, Kif22, Kifc1, Knstrn, Lactb2, Cdk1, Lmnb1, LOC102553917, Lpin1, Lrrfip1, Lyst, METTL7A1, Mt2, Mx2, Nat8, Nedd9, Nuf2, Nusap1,
Pabpn1, Pde4b, Phlda3, Phldb2, Pip4p2, Pkdcc, Pla2g2d, Plin3, Pno1, Pnrc2, Polg2, Poteml2, Ppp1r14a, Prc1, Prlr, Rarb, Rbm39, Rbm5, Rcan1, Rfc4, Rgs4, Rin2, Rnd3, Rnf6, Rtn4,
Rtn4rl1, Rtp3, Sall1, Sesn1, Shcbp1, Slc10a2, Slc16a10, Slc27a5, Slc4a1, Snrnp25, Spc24, Spc25, Tamm41, Tank, Tm7sf2, Tnfsf13, Trim36, Trim59, Tstd3, Ube2c, Ube2s, Vps37b, Ybx3, Zfhx3, Zfp68
